Organism: Mus musculus
Source: Enrichr library HDSigDB Mouse 2021
Set type: gene signatures collected for Huntington's disease research
Resource: https://www.hdinhd.org/

Genes (609):
Abcd2 Acvr1b Acvr2b Adamts6 Adora1 Agbl5 Agfg2 Alg13 Amz2 Angptl8 Ankle2 Ankrd55 Anks4b Ap4m1 Ap5m1 Apold1 Appl2 Arhgap12 Arhgap18 Arhgap29 Arhgef1 Arhgef40 Arid5a Arl15 Arl8a
Armc10 Arnt Arrdc3 Asb14 Asb3 Asb7 Asxl1 Atad5 Atf2 Atf4 Atg2a Atp6v1b2 Atxn7l1 Avl9 Bahd1 Bcl10 Bcl2l2 Bcl7a Bclaf1 Bid Bin3 Birc3 Bivm Bmf Brdt
Btbd8 Cables1 Camk2g Card10 Carm1 Carns1 Casp9 Cbx2 Cbx4 Cbx7 Ccdc14 Ccdc146 Ccdc28a Ccdc32 Ccdc6 Ccdc69 Ccdc9 Ccn1 Ccnk Cd46 Cdan1 Cdc14b Cdc42ep5 Cdk4 Cdkl1
Cdkn1b Cdkn2aip Cdt1 Cebpa Cenpq Cep131 Cep57 Cep57l1 Cep70 Cep72 Chmp2b Chpf2 Cimip2b Cirbp Cirsr Clcc1 Clcf1 Cldn14 Cln5 Cnnm2 Cpsf4 Crb3 Crebrf Crebzf Crhr2
Crtc2 Cryzl1 Csnk1g1 Csrnp1 Ctbs Ctdspl Cwf19l2 Cxxc5 Cyld Daxx Dazap2 Dbr1 Dcaf15 Dclk3 Dcstamp Ddx11 Ddx52 Degs1l Dennd1a Dennd3 Depdc7 Dguok Dhtkd1 Dipk1a Dixdc1
Dlg3 Dnajb5 Dnajc27 Dnm3 Dock7 Dolpp1 Dusp22 Dyrk1b Dzip1 Ebf1 Edc3 Eepd1 Ehbp1 Ehmt2 Eif2ak4 Ell Enpp3 Ercc4 Erf Erich1 Esyt3 Extl2 F3 Fahd1 Fam13a
Fam204a Fam221a Fam241a Fancf Fbxl3 Fbxl8 Fbxo11 Fbxo21 Fbxo32 Fbxo8 Fbxw10 Fgfr3 Fign Fignl2 Fiz1 Fkbp15 Flvcr2 Fn3k Foxa2 Foxq1 Frat1 Fundc2 Fzd5 Fzd6 Fzd8
Gabpb1 Ggnbp2 Glmn Gnpnat1 Golga2 Gpatch1 Gpr146 Gpr157 Gpr162 Gpr19 Gprc5c Greb1l Grip2 Gse1 Hace1 Hamp2 Haus2 Haus6 Hbegf Hbp1 Hectd3 Herc3 Herc4 Hes1 Hic2
Hmgb2 Hnrnpa0 Hnrnpd Hnrnpl Hps4 Hs1bp3 Hsdl1 Hyal2 Id1 Id2 Id3 Id4 Ier2 Iffo1 Ifnar1 Ifnar2 Ifngr2 Ift46 Ihh Ikzf4 Il15 Ing5 Inpp5k Insig1 Ipmk
Iqcb1 Iqce Ireb2 Irf1 Irf5 Itpripl1 Jmjd4 Jph1 Junb Kank2 Kantr Kbtbd13 Kcnj8 Kcnrg Kctd9 Kdm3a Kdm3b Kdm4c Kdm6b Kdm7a Kif18a Kif24 Kin Klf10 Klf11
Klf6 Klf9 Klhdc2 Klhdc7a Klhl24 Kmt5b Krabd3 Kremen1 Ktn1 Lcmt2 Ldlr Lgr4 Lipt2 Lmbr1l Lmnb1 Lnpk Lonrf3 Lpar6 Lpcat3 Lratd1 Lratd2 Lrch1 Lrif1 Lrig2 Lrig3
Lrrc42 Lrrc4c Lrrc8e Lsm10 Lzts1 Mafk Malt1 Manea Map3k1 Map3k14 Map3k21 Mapk9 Mapkapk3 Marveld2 Mastl Mat2b Mb21d2 Mbip Mblac2 Mcph1 Med31 Mettl25 Mex3d Mid1ip1 Midn
Miip Mindy2 Mios Mipol1 Mirlet7b Mis18a Mkrn2 Mkrn3 Mllt6 Mms19 Mn1 Mnmip1 Mnt Mob3a Mospd1 Mov10 Mplkipl1 Msh2 Msi2 Mst1r Mtfmt Mtmr14 Mtx3 Mutyh Mxd1
Myorg Nab2 Naf1 Nat1 Nav2 Ndst2 Neil2 Nemp1 Nemp2 Neu1 Nfe2 Nfia Nfyb Nkx2-6 Nlrc5 Nodal Nqo2 Nr1d1 Nr2f2 Nr3c1 Nr4a1 Nsmaf Nufip1 Nup88 Odf2
Ogfrl1 Orc6 Ormdl1 P2rx4 Pcbp4 Pcgf1 Pcmtd2 Pcnt Pdcd2l Pde4b Pde4d Peli3 Phf10 Phka2 Phlda1 Pias3 Pias4 Pibf1 Pigc Pign Pik3c3 Pim1 Pip4k2c Pip4p1 Pkd1l2
Pld2 Pld6 Plekha5 Plekhg5 Plekhg6 Plekhh3 Plin3 Plppr3 Pms1 Pnisr Poc5 Polg Polr1f Polr2h Polr3a Pou6f1 Ppargc1b Ppia Ppig Primpol Prkab1 Prlr Prpf39 Prpf40b Prr12
Prr36 Prr5 Prss8 Ptbp1 Ptpn3 Ptpre Pvr Pwwp2a Pxdc1 R3hdml Rab33b Rab40c Rad50 Ralb Rara Rasl11b Rassf5 Rassf6 Rassf7 Rb1 Rbm17 Rbm20 Rbm22 Rbmx2 Rbpj
Rcl1 Rcor3 Rell1 Retreg1 Rfc3 Rfc5 Rfwd3 Rfx3 Rfx5 Rhbdf2 Rhobtb2 Rhobtb3 Rictor Rit1 Rnf114 Rnf125 Rnf14 Rnf152 Rnf186 Rnf220 Rnf38 Rnf6 Rnls Rnpc3 Rpa2
Rps6ka5 Rrm2b Rtn4 Rtn4r Rufy2 Rufy3 Sap130 Sash1 Sat1 Scai Sema3b Sema4b Senp7 Septin10 Septin6 Serac1 Serpinb8 Sertad3 Sesn1 Setdb1 Setx Sft2d3 Sgms2 Sh2d4a Sh3bp2
Sh3yl1 Sipa1l3 Slc13a2 Slc14a1 Slc23a2 Slc2a1 Slc35d1 Slc35f5 Slc38a7 Slc44a1 Slc4a10 Slc75a1 Slf1 Slu7 Slx1b Smad1 Smad6 Smad7 Smap2 Smndc1 Snapc2 Snx4 Socs2 Sox5 Sp1
Sp2 Sp4 Sp5 Spata31f3 Spata7 Spg21 Sprn Srpk2 Srpk3 Srsf5 Ssh3 Stag1 Stam2 Steap2 Stx17 Stxbp3 Sun1 Sun2 Suv39h1 Tada1 Taf5 Tasor2 Tbc1d10a Tbc1d23 Tbc1d30
Tbk1 Tbl1xr1 Tceanc Tcf19 Tcf3 Tdp2 Tent2 Tet2 Tfap4 Tfdp2 Thpo Thsd1 Thumpd2 Tifa Tigd2 Tipin Tlr5 Tm4sf1 Tmem167b Tmem168 Tmem184a Tmem269 Tmem51 Tmem53 Tmem60
Tmem87b Tmtc1 Tnfaip8l3 Tnfrsf18 Tnfrsf1a Tnfsf15 Tnip2 Tnrc6a Tns2 Tob1 Tom1 Tonsl Tor1aip2 Tprkb Trafd1 Trappc4 Trex1 Trib3 Trim62 Tsc1 Tspyl1 Ttc14 Tube1 Txk Txnrd3
U2surp Ube2h Ube4b Ubtf Upf3b Usf1 Usp30 Usp49 Utp14a Vamp1 Vps26c Vrk2 Vstm5 Washc1 Wdr59 Wipf2 Xkrx Xpc Xrcc3 Yeats4 Zbtb10 Zbtb22 Zbtb25 Zc3h6 Zdhhc13
Zdhhc24 Zfand2b Zfand5 Zfp2 Zfp28 Zmym3 Zscan2 Zswim4 Zup1

Gene set: Liver RNA M37 Module (Skyblue3) PMID26900923
Study: PMID:26900923
